Organism: Homo sapiens
Source: Enrichr library LINCS L1000 Chem Pert
Set type: genes differentially expressed after treatment with a drug or compound
Resource: https://clue.io/

Up-regulated or higher (46):
- ABHD4 (abhydrolase domain containing 4, N-acyl phospholipase B)
- AKR1C1 (aldo-keto reductase family 1 member C1)
- CCNG1 (cyclin G1)
- CD74 (CD74 molecule)
- CTSL (cathepsin L)
- CX3CR1 (C-X3-C motif chemokine receptor 1)
- DDIT3 (DNA damage inducible transcript 3)
- DDIT4 (DNA damage inducible transcript 4)
- DNAJB1 (DnaJ heat shock protein family (Hsp40) member B1)
- DUSP1 (dual specificity phosphatase 1)
- EPCAM (epithelial cell adhesion molecule)
- FOS (Fos proto-oncogene, AP-1 transcription factor subunit)
- FOXJ3 (forkhead box J3)
- FOXO4 (forkhead box O4)
- FTH1 (ferritin heavy chain 1)
- FXR1 (FMR1 autosomal homolog 1)
- GLRX (glutaredoxin)
- HERPUD1 (homocysteine inducible ER protein with ubiquitin like domain 1)
- HMGCS1 (3-hydroxy-3-methylglutaryl-CoA synthase 1)
- HSP90B1 (heat shock protein 90 beta family member 1)
- HSPA1A (heat shock protein family A (Hsp70) member 1A)
- HSPA6 (heat shock protein family A (Hsp70) member 6)
- HSPD1 (heat shock protein family D (Hsp60) member 1)
- HSPH1 (heat shock protein family H (Hsp110) member 1)
- IDI1 (isopentenyl-diphosphate delta isomerase 1)
- JMJD6 (jumonji domain containing 6, arginine demethylase and lysine hydroxylase)
- KDM3A (lysine demethylase 3A)
- KLHL24 (kelch like family member 24)
- KLK11 (kallikrein related peptidase 11)
- ME1 (malic enzyme 1)
- MFAP5 (microfibril associated protein 5)
- MKRN1 (makorin ring finger protein 1)
- NUCB2 (nucleobindin 2)
- NUPR1 (nuclear protein 1, transcriptional regulator)
- PERP (p53 apoptosis effector related to PMP22)
- QPRT (quinolinate phosphoribosyltransferase)
- RGS2 (regulator of G protein signaling 2)
- SAT1 (spermidine/spermine N1-acetyltransferase 1)
- SLC5A3 (solute carrier family 5 member 3)
- SULT1A1 (sulfotransferase family 1A member 1)
- SYT17 (synaptotagmin 17)
- TRIM29 (tripartite motif containing 29)
- TSC22D3 (TSC22 domain family member 3)
- UCHL1 (ubiquitin C-terminal hydrolase L1)
- WASL (WASP like actin nucleation promoting factor)
- WFDC2 (WAP four-disulfide core domain 2)

Down-regulated or lower (51):
ACTN1 CCNA2 CCNF CENPU CYBA DCTPP1 DGKZ DSCC1 DTL EXOSC2 FABP5 FEN1 GATM GINS2 GJA1 H4C3 ID1 IGFBP4 JPT1 MCM5 MCM6 MELK MMP9 MREG MRPL15
MRPS12 MRTO4 MYBL2 NOP16 NUP85 OIP5 PAFAH1B3 PCLAF PCNA PDSS1 PKM PNP POLE2 POLR2E PTGDS PXMP2 RANBP1 RRM2 SLC1A1 SRM SRSF7 TIAM1 TMEM147 TNC ZFP36L2
ZWINT

Set: LJP006 MCF7 24H-geldanamycin-10
